Organism: Homo sapiens
Source: Enrichr library LINCS L1000 Chem Pert
Set type: genes differentially expressed after treatment with a drug or compound
Resource: https://clue.io/

Up-regulated or higher (19):
BCL6, BST2, CCNG2, CD320, CD74, CFB, CLU, HLA-F, HMOX1, IFI27, KIAA0485, LAPTM5, PSMB10, SCPEP1, TCF4, TMT1A, TNFSF10, TSC22D3, XIST

Down-regulated or lower (37):
- PHLDA1 (pleckstrin homology like domain family A member 1)
- DUSP4 (dual specificity phosphatase 4)
- H1-0 (H1.0 linker histone)
- SPRY2 (sprouty RTK signaling antagonist 2)
- CCN1 (cellular communication network factor 1)
- EGR1 (early growth response 1)
- SLC39A8 (solute carrier family 39 member 8)
- DUSP2 (dual specificity phosphatase 2)
- SERPINE2 (serpin family E member 2)
- THBS1 (thrombospondin 1)
- CXCL8 (C-X-C motif chemokine ligand 8)
- TUBB2A (tubulin beta 2A class IIa)
- EGR2 (early growth response 2)
- ACSM3 (acyl-CoA synthetase medium chain family member 3)
- GZMA (granzyme A)
- NT5E (5'-nucleotidase ecto)
- JMJD6 (jumonji domain containing 6, arginine demethylase and lysine hydroxylase)
- FCER1A (Fc epsilon receptor Ia)
- MAFF (MAF bZIP transcription factor F)
- AMIGO2 (adhesion molecule with Ig like domain 2)
- JUN (Jun proto-oncogene, AP-1 transcription factor subunit)
- GZMK (granzyme K)
- DKK1 (dickkopf Wnt signaling pathway inhibitor 1)
- CCN2 (cellular communication network factor 2)
- CXCL12 (C-X-C motif chemokine ligand 12)
- G0S2 (G0/G1 switch 2)
- CTNNAL1 (catenin alpha like 1)
- RBM3 (RNA binding motif protein 3)
- CA2 (carbonic anhydrase 2)
- FGFR2 (fibroblast growth factor receptor 2)
- RRM2 (ribonucleotide reductase regulatory subunit M2)
- OSBPL3 (oxysterol binding protein like 3)
- AXL (AXL receptor tyrosine kinase)
- CHIT1 (chitinase 1)
- PLAUR (plasminogen activator, urokinase receptor)
- AREG (amphiregulin)
- IER3 (immediate early response 3)

Gene set: LJP005 BT20 24H-erlotinib-0.37
